Organism: Homo sapiens
Source: Enrichr library Diabetes Perturbations GEO 2022
Set type: genes differentially expressed in disease samples or models against controls
Resource: https://appyters.maayanlab.cloud/#/Gene_Expression_T2D_Signatures

Up-regulated or higher (168):
PLA2G5, CLNK, SH2D2A, VCAM1, PPM1N, FBXO16, BRSK1, RUMY4, MMP8, CLCF1, SMIM17, CD180, SAMD14, CTAGE8, CD22, ZG16B, ATP1A4, CORO1A, NDUFC2-KCTD14, CA6, NEUROD2, AIM2, GPR75-ASB3, NUTM2A, MYOG,
SIGLECL1, KIAA1210, FAM86B2, BEST4, CYTIP, MYH1, GPR19, RASL12, SYT3, CHST5, TTR, TEX22, FAM9A, MMP10, GRM2, TMEM95, NPIPB11, STX1B, TECTA, TBX10, TREM1, CEACAM6, FOXH1, VAT1L, CCDC85B,
VWA7, TRIM17, SLAMF8, ZCCHC18, DMBT1, PMEL, HID1, MYBPHL, EFR3B, CDK3, LGI2, CXCL12, ZNF709, SCUBE1, GABRR3, POMC, OR3A3, RIMBP3B, RFPL1, C1QTNF9B, PPM1E, SPDYE2, UPK1A, NTN1, CLEC3A,
KIR3DL3, PDGFRL, WDR97, RNASE10, ABCA4, SLC39A2, KLHDC7B, NPTX2, CFAP126, LRP1B, ZNF524, SUPT20HL1, RSPH10B2, SNX15, SLFN14, NXPH3, DCLK3, VEGFD, SNCA, KRT81, C4B, EPS8L1, OR2A4, SYTL5, CTRL,
PCDHGC4, ERBB4, CGNL1, SLPI, GOLGA8Q, LEF1, MPO, TMEM74B, FBXW12, CHI3L1, FGF18, LIMS4, ELMO1, CKLF-CMTM1, NPB, JUP, NAPSA, MYO1G, GPR12, EIF3CL, EYA1, TLDC2, EMILIN3, FBXO43, DCDC1,
GSG1L, ATP6V0A4, TRIM6-TRIM34, TRIM10, FMNL1, RBM11, NEURL1, MEI1, RSPH10B, RPS4Y1, FGFR4, BRSK2, LEFTY1, CYP3A4, ARHGAP33, LRRIQ1, KCNIP3, TM4SF19, CEMP1, AIPL1, C1QTNF9, TTC22, LYL1, KRT33B, MMP3,
CTRB1, SLC5A7, FGF8, KANK4, NBPF6, ABCA12, GCG, FOXD2, SPNS2, PCDHA8, PRL, MMP1, TMOD4, TDO2, VSIG1, PLAU, CDH15, POC1B-GALNT4

Set: GSE115421 -Rosiglitazone P4 Hs Adipocytes
Study: GSE115421
